Organism: Homo sapiens
Source: Enrichr library LINCS L1000 Chem Pert
Set type: genes differentially expressed after treatment with a drug or compound
Resource: https://clue.io/

Up-regulated or higher (57):
ABCE1 ABCF2 ABI2 ADA AFF1 ANKRD12 CASKIN2 CCND1 CCND2 CD81 CEND1 CHD5 CLCNKB CMPK1 CPNE3 CYP2A7 DTX2 EFCAB11 ERG28 ESR1 FEV GAP43 GOLGA2 HACL2 IDH1
IFI44L IGF1R IGFALS INPP5B ITGB4 ITIH3 L1CAM LAMB4 MGRN1 NR2E3 NRSN2 NRTN OPRM1 PDE4DIP PLXND1 PPP1R14B PPP2R5D PSMD10 PTPRO PVR REEP4 RERGL SLC26A1 TALDO1 TANC2
TDRD3 TGFBR2 TMT1A ZNF329 ZWINT ZXDB ZXDC

Down-regulated or lower (11):
- ABHD2 (abhydrolase domain containing 2, acylglycerol lipase)
- ALDH3A1 (aldehyde dehydrogenase 3 family member A1)
- AP1M2 (adaptor related protein complex 1 subunit mu 2)
- BBX (BBX high mobility group box domain containing)
- CEBPD (CCAAT enhancer binding protein delta)
- CEP135 (centrosomal protein 135)
- DSG2 (desmoglein 2)
- EIF1B (eukaryotic translation initiation factor 1B)
- ETHE1 (ETHE1 persulfide dioxygenase)
- RFC5 (replication factor C subunit 5)
- TFDP1 (transcription factor Dp-1)

Gene list: CPC009 A375 6H-BRD-K24051260-10.0
